LJP005 PC3 24H-enzastaurin-10
Homo sapiens, Enrichr library LINCS L1000 Chem Pert

Set type: genes differentially expressed after treatment with a drug or compound
Resource: https://clue.io/

Up-regulated or higher (51):
ALDOC, AP3S1, ARL4C, ARMCX1, ATP6V1D, BMP4, CCP110, CD24, CELF2, CFB, CHI3L1, CHST2, CRABP2, CST6, CTSK, DDIT4, EREG, FAT1, GFOD1, H2AC6, H2BC5, HSPB8, IFI27, IFI6, INSIG1,
LCN2, MMP9, MSMO1, NCAM1, NEFL, NMU, OAS1, PLK2, PPP1R3C, PTGDS, PTGS2, QPCT, RHOBTB3, SCD, SCG5, SERPINA3, SERPINB9, SLC39A8, SOX4, SPAG4, SPARC, SPOCK1, SPON2, TFPI2, TMEM158,
TSC22D1

Down-regulated or lower (41):
PDGFRA, CPT1A, PERP, GPRC5B, MGLL, TCFL5, GCLC, ITGA6, SELENOP, SLC38A2, EAPP, LGR4, PROM1, PLPP3, TSPAN13, CD99, ABCC5, TFAP2C, HSD17B2, C1orf115, MMP1, SPRY1, IGFBP3, GRAMD2B, GADD45B,
CTSC, IL1B, LIPA, DEPTOR, MGAM, SCGB2A1, SORL1, MYC, DSP, RPP38, ENG, DUSP4, CD59, SGK1, PRSS23, CTNND1
